Set: CPC003 HCC515 24H-cefixime-10.0
Species: Homo sapiens
Database: Enrichr library LINCS L1000 Chem Pert
Set type: genes differentially expressed after treatment with a drug or compound
Resource: https://clue.io/

Up-regulated or higher (63):
AAK1, ABHD6, ADRA1A, ANK1, AP2S1, ASB4, ATN1, BMP3, BRD3OS, CCNC, CCND2, CD163, CLCNKB, CPA2, CPOX, CTNNAL1, CYP2E1, DUSP7, GPATCH8, HNRNPH2, IFNAR1, IFT81, IL16, IMPG1, IPPK,
ITGA2, KARS1, KBTBD11, KDM4A, KERA, KLHL27, KLHL35, KNG1, LETM1, LMO4, LRPAP1, LTBP4, MAB21L1, MDN1, MOG, MPP3, MSX1, NFIB, NRF1, OGT, OSBPL7, P2RY13, PLA2G2E, PRR14, PSG3,
PTMA, PTPN13, RAB11FIP2, SIGLEC8, SNX11, SPICE1, TAPBPL, TBC1D1, TM4SF1, TRPM3, ZFAND5, ZNF10, ZNF862

Down-regulated or lower (41):
ABLIM1, ADCK2, ARHGAP25, ARHGAP35, ATP2B1, BCL7A, BEX4, C1orf21, CACNA1I, CACNB1, CALCB, CASP2, CD44, CD84, CIB2, CLDN7, CNPY2, CREBZF, CTNNA1, DDX19A, DNAL4, DPT, DUSP4, EN1, FAM149B1,
FAM163A, FER, FKBP8, GATA3, GOLGB1, HLA-DRA, HNRNPL, KLHL21, PRB1, RETREG2, SLC1A1, TFDP1, WDR26, ZNF839, ZNHIT1, ZPBP
